Organism: Homo sapiens
Source: Harmonizome dataset NIBR DRUG-seq U2OS MoA Box Gene Expression Profiles
Set type: drug perturbation
Association: gene-drug perturbation associations by differential expression of gene following drug perturbation
Measurement: gene expression by RNA-seq

Increased expression (6):
MT2A RPL34 TIMP1 MT1E CDPF1 IL1A

Decreased expression (6):
TMEM37 GPRC5A TUBB MARCKSL1 IMPA2 TMSB4X

Gene set: AF-41-BY55_10uM
Dose=10uM, Diethylstilbestrol, Chloride Channel Blockers;Estrogen Receptor (ER) Agonists targeting ESR1, ESR2 (Novartis, 448537)
Link: https://pubchem.ncbi.nlm.nih.gov/compound/448537
